Response to TNF in an ATG12 mutant background in RenCa, Mutation: ATG12 (ETG67526) KO | TNF 10.0 ng/mL
Mus musculus, BioGRID ORCS

Genes with a positive Z-score confer increased proliferation in response to TNF upon KO, genes with a negative Z-score confer reduced proliferation in response to TNF upon KO

Cells: RenCa (Mouse kidney carcinoma cell)
Setup: Cytokine exposure, 15 Days, Mutation: ATG12 (ETG67526) KO | TNF 10.0 ng/mL
Phenotype: cell proliferation
Library: mTKO (mouseTKO) (CRISPRn, knockout, Cas9)
Format: Pool, positive and negative selection
Genes scored: 19058
Analysis: DrugZ
Hit criterion: Score.3 (FDR) < 0.05 OR Score.5 (FDR) < 0.05
Study: Lawson KA (2020), PMID 32968282

Hits (904):
Rela, Vps29, Gdi2, Keap1, Rab1b, Ikbkb, Raver1, Vps37a, Chuk, Vps35, Degs1, Atg9a, Gnas, Ptar1, Mon2, Men1, Epg5, F8a, Ube2m, Fbxw11, Ggps1, Prmt1, Rab7, Brd2, Traf2,
Vps26a, Txndc17, Ap4e1, Cand1, Get4, Ikbkg, Ap4m1, Tm9sf3, Kmt2a, Tnfaip3, Srsf11, Ptbp1, Atg101, Kcmf1, Dot1l, Ap4b1, Cog7, Gosr1, Bag6, Tab2, Slc35a1, Wipi2, Atg2a, Txnrd1, B4galt1,
Tab1, Vps54, Cmtr2, Azi2, Hnrnpab, Atg14, Nrbf2, Traf6, Chmp5, Cnot10, Unc50, Tmed2, Opa3, Actr6, Ccz1, Eipr1, Kansl2, Pgk1, Scap, Ap4s1, Luc7l, Cramp1, Steep1, Sec22b, Ubap1,
Paxip1, Hemk2, Idh3a, Kansl1, Ulk1, Sec31a, Tbc1d5, Mettl14, Pyroxd1, Vps52, Skic8, Vps53, Sepsecs, Ric1, Dhps, Ei24, Cited2, Ssu72, Hnrnph1, Virma, Cnot11, Srrd, Ncapd2, Hmgcs1, Cr1l,
Tcea1, Tamm41, Ganab, Ccnf, Pik3c3, Wdr7, Dolk, Atp6ap1, Hgs, Vps51, Icmt, Ddx11, Vrk1, Elof1, Cox6b1, Peli1, Arpc4, Cog5, Flcn, Aasdhppt, Bcs1l, Cox20, Prrc2a, Tax1bp1, Tfb1m,
Mre11a, Tsen54, Gapdh, Ldha, Oxsm, Dnttip1, Hdac3, Mettl3, Ctdnep1, Psmd2, Atp6v1g1, Wdr45, Smad4, Zranb2, Ndufb8, Slc30a9, Vps41, Naa35, Elavl1, Cog6, Rtf2, Mideas, Cnot4, Kansl3, Rbm18,
Rgp1, Dapk3, Cenpo, Klhl9, Gpi1, Gsk3b, Psmg4, H2az1, Eno1, Ppp4c, Sfswap, Lamtor2, Gosr2, Nrf1, Uros, Tsen2, Fubp1, Htt, Uqcc3, Dnajc13, Mvd, Sco1, Ric8b, Cmas, Ccnc,
Ndufs8, Vps33b, Eif4e2, Wtap, Hnrnpu, Pstk, Emc3, Dym, Ankrd17, Thoc6, Optn, Khdc4, Slc25a3, Gigyf2, Wdr82, Mettl17, Ndufaf7, Trappc3, Trappc2l, Sephs2, Vps39, Eif3d, Stard7, Ndufv1, Dhfr,
Plaa, Pggt1b, Atp6v0a1, Smc2, Taok2, Pdss1, Tmed10, Coxfa4, Dph6, Golt1b, Pgs1, Naa30, Ctnnbl1, Atg13, Dnajc2, Thap12, Dctn6, Mtfmt, Dph5, Brd9, Wdr83, Nelfb, Fars2, Pfn1, Vcp,
Tpi1, Psip1, Phf8, Stag2, Rragc, Xpo5, Atl2, Dohh, Slc2a1, Lcmt1, Rtf1, Dctn3, Poldip2, Ykt6, Gpatch8, Oga, Ppme1, Thg1l, Zfx, Pkm, Vps4b, Rnf185, Ambra1, Glmn, Msl1,
Fech, Cog4, Ndufc2, Pqbp1, Eefsec, Ccna2, Septin7, Ppa2, Rbbp4, Dicer1, Ddx39b, Rbm15, Pdcl, Huwe1, Celf1, Ago2, Ric8a, Ndufa10, Psmd12, Rb1cc1, Adat3, Mios, Xiap, Cnot9, Mrps24,
Sec23b, Ndufaf4, Ndufa11, Uso1, Yeats4, Mrps27, Ddx1, Lemd2, Hmgcr, Rabif, Cdc37, Kpnb1, Acad9, Srsf7, Prkra, Emc6, Msl2, Hnrnpk, Mrps35, Tsen15, Cux1, Becn1, Timm29, Fryl, Slc35a2,
Rbm27, Cox19, Coa6, Pmvk, Iws1, Cox18, Atp6v1e1, Gmppb, Naa20, Tnf, Leo1, Chmp6, Pdcd6ip, Aldoa, Qrsl1, Ddx41, Ythdf2, Senp8, Lamtor1, Nelfa, Hif1a, Lamtor5, Naa15, Sec63, Ndufb9,
Mrpl15, Ndufb11, Top1, Tfam, Sec16a, Ndufs2, Cenpp, Stx5a, Arih1, Ythdf3, Elac2, Glrx5, Get3, Psmc4, Chmp3, Trappc13, Smg5, Fadd, Mrpl20, Psmd3, Rabgef1, Cog3, Atp5f1d, Tut7, Tbca,
Ubr4, Dcun1d1, Rbl1, Higd2a, Rbm47, Nup188, Gemin6, Ndufaf2, Pdss2, Trappc4, Eral1, Rtraf, Wdr45b, Tomm70a, Sgms1, Timm22, Rnf40, Bicral, Ndufs1, Bola3, Dnaaf10, Ormdl3, Dyrk1a, Txnl4b, Atp6ap2,
Oip5, Slc25a37, Mrpl18, Foxred1, Acvrl1, Tiprl, Ncstn, Kdm8, Prrc2b, Tbc1d25, Emc4, Rel, Uqcr11, Dnm2, Rock1, Top2a, Atp6v0e, Taok1, Hnrnpl, Hnrnpd, Ccnt1, Sys1, Lamtor4, Vac14, Rps26,
Uqcc1, Ythdf1, Seh1l, Ube2b, Rcc1l, Trit1, Dpf2, Bahd1, Tbk1, Cops3, Atxn7l3, Trappc1, Ndufaf6, Sae1, Sp1, Irf2bp2, Psmd11, Vcpip1, Nars2, Actr2, Pdcl3, Nsd2, Wars2, Cflar, Hsd17b10,
Lonp1, Dhx8, Cog2, Rtcb, Chchd5, Ppp1ca, Hnrnpf, Vma22, Cenpn, Clec16a, Calcrl, Khsrp, Coq4, Cstf2, Orc4, Psmd13, Prkcsh, Cdkn2a, Nelfe, Ramp2, Taf11, Dap3, Psmc1, Ubap2l, Ndufv2,
Tmed9, Ndufa3, Ncapg, Arglu1, Cpsf6, Coa3, Fam120a, Eprs1, Mrps5, Birc3, Gfm2, Srsf10, Dph2, Polg2, Map2k4, Smg6, Mrps12, Actr3, Prmt5, Cox16, Dars2, Pnkp, Duxf3, Smim26, Mau2,
Itch, Vars2, Arfrp1, Mms22l, Pabir1, Ndufb10, Atxn2l, Tbcb, Zbtb2, Uba2, Sbno1, Faf1, Ptcd3, Cox6c, Hspd1, Ppp2ca, Nelfcd, Dctn5, Dis3l, Lsm10, Rbm14, Mrm2, Rad50, Psmc5, Dynlrb1,
Matr3, Rpl38, Lsm12, Dmap1, Vma12, Dock7, Mrps15, Ndufa6, Kif18a, Ndufaf3, Rnf20, Rce1, Gskip, Agk, Actr10, Coq2, Coasy, Trappc11, Stat2, Oma1, Zbtb8os, Rad9a, Rnf31, Vps13d, Atg2b,
Coa5, Pspc1, Cltc, Mrps25, Sympk, Ing5, Bcl2l1, Snai1, Khdrbs1, Psmc2, Mvk, Uqcrc1, Ybey, Usp7, Mrps22, Kat8, Pfdn5, Scfd1, Spag5, Tmem127, Wdr24, Lsm11, Mtg2, Txn1, Vps13a,
Dmac1, Sirt6, Lmnb1, Cops9, Atp6v1a, Rnasek, Rbfa, Alg2, Dctn2, Mrpl33, Mrpl4, Cluh, Col4a5, Dnajc17, Ndufaf5, Vps16, Mrps9, Rfk, Coro1c, Uqcr10, Phf14, Mterf3, Pars2, Dhx30, Chic2,
Spring1, Ndufb2, Sar1a, Gtf2a1, Dmac2, Fnip1, Mrps30, Coq3, Ndufaf8, Sod2, Thoc5, Atpaf2, Ndufa5, Mplkip, Vps72, Dhx35, Fen1, Tonsl, Bicra, Mrpl27, Stub1, Tubgcp4, Atp6v0d1, BC005624, Caml,
Clpp, Gtf3c4, Cox14, Pafah1b1, Isca1, Cog1, Avl9, Atp6v1b2, Ndufab1, Mrps26, Mbtps1, Gfm1, Ndufa2, Clpx, Uqcrc2, Trmt5, Mrpl23, Snrpa, Rbck1, Psmd1, Pcif1, Rab2a, Micos13, Kctd5, Zmiz1,
Isca2, Mcrs1, Mrps2, Brpf1, Mga, Fh1, Ndufs6, Tcerg1, Setd1a, Uqcrfs1, Cpsf4, Cops4, Tmf1, Vps11, Pten, Tbc1d20, Lin37, Kdm5a, Mrpl37, Ndufa9, Pop4, Srcap, Zpr1, Sdhd, Atp6v1d,
Nuf2, Timm9, Zfp407, Ppil4, Mynn, Chchd3, Gclc, Hsp90b1, Tefm, Pyurf, Sec62, Ankrd33, Hscb, Fdxr, Mtif2, Sdhb, Txlna, Nudc, Map2k7, Abraxas2, Hmg20a, Malt1, Tra2b, Snf8, Lrch3,
Mcm6, Ppp4r1, Mrpl48, Tbc1d9b, Nipbl, Psma5, Wdr77, Cs, Cenpw, Hivep2, Tomm7, Gemin7, Rab14, Yju2b, Leng8, Ndufs5, Tbcd, Mecr, Nudcd3, Med12, Sec23ip, Golga5, Rpusd4, Gins1, Alg1,
Ipo7, Tnip1, Lyrm4, Trmu, Tubg1, Cwf19l2, Mipep, Fzr1, Get1, Brca1, Taf4, Rbfox2, Mrpl51, Hyou1, Rev3l, Mrps21, Fem1b, Prr14, Fam98b, Arpc2, Anapc11, Aars2, Ascc1, Ppa1, Glrx3,
Ttc14, Mfn1, Ndufa8, Ndufb4, Prrx1, Safb, Slc35c1, Hus1, Tbc1d10b, Smarcd1, Myh9, Ptcd1, Xrn2, Timm10, Mrps16, Lamtor3, Prkrip1, Cox15, Hnf1b, Cers5, Eny2, Flad1, Prpf19, Dtymk, Tpm1,
Mrpl12, Tufm, Txlng, Qki, Ddit3, Drap1, Nprl3, Szt2, Ell, Tpr, Rbm41, Mief1, Prpf4, Eif4b, Lias, Mtor, Wdr48, Eif3g, Pdia3, Pcyt2, Ssr3, Als2, Vps37c, Shcbp1, Mast1,
Uba5, Gml, Ubald1, Prdx1, Gatad2a, Atpsckmt, Heatr3, Itgb1, Eef1d, Rnf126, Usp18, Brix1, Ufm1, Ubp1, Fkbp1a, Tfeb, Frg1, Prkag1, Cklf, Tnrc6b, Gypa, D8Ertd738e, Gtf2e2, Hdgf, Depdc5,
Smad6, Trib1, Shoc2, Pinx1, Ncoa6, Med25, Rbm17, Polr1e, Sptlc1, Snrpb2, Tmem209, Ltv1, Myc, Pip5k1a, Dcp2, F2rl3, Stk11, Btaf1, Rab5c, Cmip, Ak6, Unk, Marchf6, Alg5, Rsf1,
Ewsr1, Alg8, Setd2, Mab21l3, Lsm1, Nsd1, Gsdmc, Tbc1d15, Ap2s1, Nprl2, Nfkbie, Ing2, Slc48a1, Tank, Rmc1, Irf2, Sin3b, Qrich1, Zeb2, Son, Mllt3, Sephs1, Atp13a1, Cope, Prkaa1,
Rbmxl1, Chd8, Gtf2f1, Hif1an, Phf12, Cfap20, Ufsp2, Rnf115, Selenoi, Epc2, Zfp687, Tcof1, Ppm1g, Arid4a, Cdh3, Rpl36al, Hdlbp, Glyr1, Ddx5, Sqstm1, Zfp367, Larp4, Phf13, Ddx6, Dcp1a,
Rheb, Zmynd8, Zc3hc1, Pds5a, Zbtb41, Oxr1, Fto, Egln1, Ptma, Crebbp, Ado, Nfkbia, Polr1g, Smg7, Clasrp, Edc4, Cyld, Mvb12a, Usp9x, Vhl, Fbxo11, Hira, Nfe2l2, Atg5, Atg16l1,
Tnfrsf1b, Tradd, Spata2, Tnfrsf1a
